Organism: Homo sapiens
Source: Enrichr library LINCS L1000 Chem Pert
Set type: genes differentially expressed after treatment with a drug or compound
Resource: https://clue.io/

Up-regulated or higher (133):
ABHD4, ADIRF, AKR1C1, AKR1C2, ALDH1A1, ALDH3A1, AMACR, AOPEP, ARL6IP5, ATP2B4, BCAS3, BCL6, BLVRB, BTG1, C1S, C3, CAPN1, CCNG2, CD24, CEACAM5, CFB, CLU, COL1A1, COL1A2, COL3A1,
CRYAB, CSRP2, CYFIP1, CYP1A1, CYP4B1, DCN, DDR1, DNAJB2, E2F2, EFNA1, EGFL6, EHD3, EPHB2, F13A1, FAM13A, FBLN1, FOSL2, FOXO3, FXYD3, GAA, GJA1, GLUL, GPNMB, GPX2, GSN,
H2AC25, H2AC6, HILPDA, HSD17B4, HSPB8, ID3, IDO1, IFI27, IFITM1, IGBP1, IGFBP3, ISG15, KLF4, KLHL24, KRT13, KRT19, KRT4, KRT6A, KRT8, LBH, LTBP1, MAGED2, MATN2, MEIS1, MME,
MUC1, MVP, MXRA5, NDRG1, NEAT1, NEBL, NPIPB3, NUPR1, NYNRIN, ORAI3, PAN2, PDLIM1, PF4, PLA2G2A, PNRC1, PPL, PTN, RABAC1, RARRES1, RARRES2, RASSF2, RCN1, RETREG1, RGS1, RIPOR2,
RPL31, S100A4, SCGB1A1, SCNN1A, SCPEP1, SELENOP, SERPINA3, SERPINB13, SERPINF1, SH3YL1, SOD2, SOX4, SPINT1, SPTSSA, STK38L, SULF1, SULT1A1, SYBU, SYNE2, TCEAL1, TCEAL4, TMPRSS4, TMT1A, TNFSF10, TRIM16,
TRIM22, TRIM29, TSC22D3, WDR45, WFDC2, YPEL5, ZNF652, ZNF91

Down-regulated or lower (161):
TMEM158, RNASEH2A, TRIP13, PSPH, DKK1, LBR, RFC4, EPCAM, PCLAF, DUSP4, BUB1, HMGA2, H4C3, CEP55, STMN1, FOXM1, PARP2, RRM2, NCAPG, ESPL1, SH2B3, TTK, TOP2A, MCM2, OIP5,
MAD2L1, TMEM97, MIS18A, LTF, NEIL3, SPC25, PLK1, MKI67, UAP1, SPDL1, PSAT1, ASPM, RACGAP1, NFIB, RFC2, UPP1, CDC6, CDC20, DBF4, KIF20A, PBK, HSD17B2, TMPO, TYMS, GDF15,
APOBEC3B, MALL, MCM3, CSE1L, DEPDC1, KIF18B, FOSL1, NCAPG2, DNAJC9, TPX2, RAD51AP1, DONSON, KIF14, AURKA, EIF4EBP1, HJURP, SPAG5, ETV5, UBE2C, RAC2, CKS1B, KIF4A, UBE2S, FANCI, EXO1,
NCAPH, MCM5, PHLDA2, HHEX, DCK, FEN1, ANP32E, MCM4, HMMR, CACYBP, DLGAP5, CENPN, YKT6, KIF15, NDC80, NEK2, TIPIN, GINS2, FANCG, GTSE1, CDKN3, TACC3, IER3, DUSP6, CDK1,
PHLDA1, USP1, ECT2, PCNA, CENPU, KIF11, GINS1, STEAP1, SERPINE2, PRC1, CDCA4, SMC4, CCNA2, ASF1B, SFRP1, EXOSC9, DTL, EGR2, ATAD2, RFC3, CDC25A, NAV3, ZWINT, CDCA3, FST,
MELK, VRK1, ITGB5, LSM5, BIRC5, MCM7, EGR1, DHFR, CCNF, CCNB2, MCM6, SLC20A1, ILF2, CENPA, CENPF, LMNB1, RRM1, MCM10, LIG1, BRCA1, GAL, PNP, TK1, FBXO5, SHCBP1,
RANBP1, CCND1, CDCA8, DDAH1, MYBL2, EMG1, NT5E, HMGB2, RFC5, PLK4, SPRY2

Gene set: LJP005 MCF10A 24H-trametinib-3.33
